Organism: Homo sapiens
Source: BioGRID ORCS
Library: Brunello (human) (CRISPRn, knockout, Cas9)
Format: Pool, positive and negative selection
Genes scored: 19114
Analysis: MAGeCK-MLE
Hit criterion: Score.1 (Beta Score) < 0.0 AND Score.2 (FDR) < 0.01 OR Score.1 (Beta Score) > 0.0 AND Score.2 (FDR) < 0.01
Study: Akinci E (2022)

Hits (1230):
VARS1, FNTA, U2AF1, TIMELESS, ELOB, MTREX, PSMA6, YARS1, ETF1, CHMP2A, PRPF19, ALG2, RPP21, SRSF1, MARS1, DAD1, NBAS, SOD1, POLR3H, SMC4, HSPD1, PDPK1, CR1L, RUVBL1, PHB2,
SACK1H, POLR2L, GINS2, RPL8, POLR3A, POLR3B, TMED10, HARS1, ILK, GPN2, WDR77, ATP6V0C, CHERP, CENATAC, TTC27, PSMA5, PFDN2, RANGAP1, POLR2A, POLR1C, HNRNPU, TRAPPC5, HMGCS1, ARMC7, GFPT1,
PRIM1, TUBGCP2, MCM3, PPP4C, SLFN5, PRMT1, CLTC, DHFR, DCTN6, FIP1L1, ANAPC11, KPNB1, RPL18, POLR3C, CMPK1, CCT7, CAPZB, HSPE1, REPS1, NOP56, PSMB4, REV1, INTS1, CENPM, GART,
PCBP1, NEDD1, SBDS, ARIH1, NELFCD, WDR82, OR11H2, RPS13, IPO13, SFPQ, XRCC6, NOL10, NUDT21, MAT2A, RPL10, EXOSC9, UXT, RPS14, POLR3K, LTO1, PRMT5, BMP7, ZNHIT2, UTP3, SNRNP200,
NUTF2, SACM1L, ANKRD49, RPS20, TBC1D3D, SPC24, RPL24, EEF1A1, TAF6, RPAIN, TERF2, EIF2S3, NUS1, RPL27, TEDC1, SEH1L, SETD1A, SF3B1, UBA1, KARS1, ALG1, TUT1, SMC2, COP1, TRAPPC11,
DCAF1, FAU, MYC, RPF2, BOP1, TIMM29, RPL19, TINF2, WDHD1, ATP6V0B, GNL3, AARS1, POLD2, CENPN, DYNLRB1, CLP1, KRT18, KCMF1, SDAD1, TP53RK, ORC6, CIAO3, RPL6, UTP15, POLR2G,
POLR3E, NOP2, RABGGTA, CENPW, GFER, DDX46, SMG5, FBL, VPS25, SMU1, CIAO2B, KANSL3, INTS11, ATP6V1C1, CRNKL1, DBR1, CHMP6, NSMCE3, NHP2, THAP1, PSMB5, RBBP4, LUC7L3, RGP1, EIF6,
NAA10, SNRNP25, RPL35, SYS1, QARS1, TIPIN, PTPMT1, GRPEL1, HSPA8, ERCC3, NSL1, ALG11, HDAC3, PREB, INTS6, RPL31, DHX9, SMG1, DCTN5, RPS28, LSM8, HAUS4, PFDN5, GSPT1, SF3B5,
PSMB3, DDX54, PSMB10, KANSL1, COPS6, VPS13D, EIF2B5, GTPBP4, CCNA2, SRP68, GPHRB, ACTR10, EFTUD2, INTS15, SF3B3, RTEL1, SS18L2, RPLP0, HNRNPC, LCMT1, LARS1, NCAPD2, ABCF1, TRAPPC4, PKMYT1,
RFC3, GPN1, ICAM1, RPS17, PLK1, ATP6AP1, TRNT1, PMF1-BGLAP, DCAF13, SPDYE6, BUB3, ELL, POLE2, HAUS5, RPL27A, KLF5, XRCC5, SLC20A1, CDC45, POLR1F, RPL34, NCAPG, CNOT3, DHPS, TELO2,
TRAPPC3, RIC1, RNF20, EIF2B2, EIF4A3, RACK1, PPP6C, SNRPD1, DUX4, CDK9, RABIF, DHX33, DIS3, NUDCD3, CLNS1A, EIF3C, EXOSC10, PHF5A, FDX2, ASCC3, ILF2, EXOSC2, SEC13, NEDD8, KTI12,
CENPK, TSR2, TTC1, MCM7, OGT, NUBP1, GATC, OR5AR1, NUP88, PSMC4, ISY1, NSA2, WEE1, THOC3, EXOSC8, PPP1R8, WDR18, RBM8A, GARS1, CENPL, GINS1, TUBGCP3, RPS3A, POLR2D, DNAJC17,
TNPO3, POU2F1, NUP155, CARS1, UROD, PPP1R11, DHX15, RPS26, NOP58, DOLK, DPH3, PSMG3, SRSF2, DUT, HAUS3, RBM25, CDCA3, PPIL1, EIF2B4, OXA1L, AFG2B, DHX37, ATP6V1G1, MRPL57, RPL17-C18orf32,
DDX20, NAPG, IMP4, RPS15A, SAMD4B, TCP1, URI1, TBC1D3F, SRBD1, ALDOA, RPL17, MAK16, LRRC37A, KIAA1217, BANP, WASHC1, CCNH, GMPPB, RPS18, POP1, BRF1, EIF5, MED11, TBC1D3K, DDX42,
RPS15, EIF3I, ZRSR2, UBA2, ATP6V1A, MIS18A, BUD31, MMS22L, GGPS1, HNRNPA2B1, MBTPS2, NUP85, DHX16, PPP1R2, PSMD8, ELP1, RB1CC1, NUP205, ABT1, COPE, HSPA5, PCID2, MTHFD1, VMP1, SNF8,
EIF2B3, UTP6, ECD, TOPBP1, XRN2, ZNF638, NUP160, PPIL2, RNF113A, POLR2F, MIS18BP1, BARD1, CCT2, UTP23, BUB1B, SRRT, UBE2I, CSNK1A1, GTF3C1, GTF2A2, NOP14, POLR3D, SEPTIN7, MED30, RAE1,
EEF1G, DNAJC11, AHCTF1, TPX2, RPS6, DNMT1, GTF2E2, OSTC, RBBP8, SPC25, SNRPD3, LSM11, TIMM10, LSM2, PWP2, LRR1, ELP5, LEMD2, RPS8, NUP214, EIF2S1, THOC5, EXOSC6, CPSF2, RPL3,
FLII, USP17L22, CCDC174, E4F1, EPOP, IMP3, TBCE, OR4F29, PPP1R15B, STX4, PSMA4, PSMB7, POLR1H, DTYMK, USP39, GPKOW, GOLGA8R, TIMM44, CTAG1A, SRF, PRPF38A, NSF, SPDYE2B, SUPT6H, HYPK,
POLA1, LRRC37A3, GEMIN8, SKP1, ANKLE2, TXN, ZNHIT3, SAMM50, PUF60, U2SURP, TCERG1, RPSA, CRCP, H3C15, SNRPA1, POLR2J, RRN3, NCKAP1, USP37, TUBG1, RECQL4, NLE1, OR4F17, TAMM41, PPIAL4E,
RPL11, BAP1, RNF185, RPL7, TBC1D3C, SRP72, RFC2, KRI1, H2AC13, MAP2K1, MCRS1, SINHCAF, MAPK1, SF3B2, ZCCHC8, CFC1, TBCC, SETD2, AOX1, NSMCE4A, RPL28, UTP11, CFAP20, YRDC, FETUB,
RAB6A, BCL2L1, CIAO1, VIRMA, ABCB7, ANAPC2, HIRA, COPS5, TSLIG1, CKAP5, COASY, ADSL, NUDC, TUBGCP6, RAD9A, PSMD7, CDK1, TSLIG3B, RPL9, RPA1, TICRR, SLC25A3, GAPDH, CCT3, DNA2,
CDC20, PMPCA, RARS1, GTF2A1, RMI1, GRHL2, CDC7, SUPT16H, FNTB, LRRC52, EXOSC4, RPIA, ANAPC5, VHL, WDR33, AHCYL1, SNRNP35, PSMA7, ELP6, THG1L, RPL32, EIF3G, CDC37, PAFAH1B1, RPS16,
INTS8, SPDYE2, KDM5C, RPS11, TRAPPC13, TBCD, ADAP2, GINS4, ZNF626, UBA3, COPRS, ANAPC13, RBX1, CDC16, USP17L29, USP17L19, RAB10, CHORDC1, TTI2, NUP43, MRPS2, RPL15, RTCB, CHMP7, POLR2B,
YLPM1, PHAX, RGPD5, SRSF3, UBA52, DENND3, MYBBP1A, SLC12A7, RABGGTB, TBC1D3H, PLRG1, SART3, TRIAP1, RFC5, GUK1, RPN1, POLRMT, MPHOSPH10, PSMC5, KIF23, NUF2, PRP4K, RCL1, RSL24D1, LSM12,
ATP6V0D1, IARS2, SPDYE1, CHURC1-FNTB, TRMT112, EIF4E, MTOR, METTL3, NHLRC2, EIF5A, POLA2, PSMD3, SFSWAP, DHX8, DTL, NDC80, RBM18, MDN1, LYZL4, UBR4, WDR70, USP3, GOLGA6B, VPS28, GTF3C3,
NR2F1, RPL36, ATP1A1, NSMCE2, CTBP2, FPGS, MICOS10, SF3A1, TAF1, TBC1D3B, UTP20, TMED2, FTSJ3, CDC5L, SCAP, GNL2, PLK4, VPS16, TLK2, SEC61B, VRK1, RNASEH2B, SBNO1, RPA3, MZT1,
TBC1D3G, POLR1A, ZBTB35, MOCS3, ACTB, METAP1, ATRIP, MCM5, RNF25, TSR1, ATP5F1D, RPF1, RTTN, YARS2, RBM39, CSE1L, RBM10, MRGBP, CAD, ELAVL1, PSMA3, XAB2, PARVA, USPL1, NMD3,
MBTPS1, FUBP1, DICER1, EPRS1, HMGCR, ZSWIM8, UBL5, UBA5, SSRP1, CHCHD4, TRRAP, SAP30BP, RNGTT, RPS19, RPN2, MED14, C19orf25, TTI1, PRPF38B, POLR3F, POT1, LRRC56, UBE2N, RPL10A, NFS1,
MED8, MICOS13, SPCS3, GINS3, SMC5, HNF1B, VCP, RNASEH2A, DNLZ, UBAP2L, POP7, RPL23A, SRSF7, SDHC, MPDU1, INTS4, PCYT1A, COG8, DPAGT1, HSP90B1, STIL, SLC3A2, FAM157A, SLC25A26, INTS7,
USP7, ORC3, H3C14, RPL22, ZNF407, DDX24, ASH2L, CTAGE15, NBPF15, DDX1, TAF1C, LIN52, ECT2, MGA, ATG9A, IPO11, PPP2R1A, GSC2, SMG6, MRPS18C, DCTN1, TRPM7, SMN1, G3BP1, CISD3,
ZCRB1, RPL13A, GOSR2, CCT4, HAUS7, MRPL34, ELP3, NIPBL, AHSA1, RPP30, PRPF6, NIP7, NCAPH, EIF1, LAMC2, CLCC1, NPW, SEC61A1, NAPA, CHEK1, KRTCAP2, SMC3, RPL26, CRKL, NAA25,
MRPS5, ZBTB17, RIOK1, GOLGA6L4, ALG6, HINFP, NKX1-2, THAP12, KCNQ3, PCF11, NDUFB9, CENPT, MFN2, GOLGA8H, AP2M1, LYRM4, RNMT, KAT8, ATXN10, WDR12, FOXA1, NDUFAF8, CPSF1, ALYREF, PKN2,
UBE2D3, NOP16, VPS35, SLC7A6OS, IFITM3, COPS3, TOP2A, GOLGA6L6, PSMD11, PPP1CB, MAD2L1BP, ZW10, ACLY, ALG13, BUB1, USO1, AIRIM, AFG2A, DPM3, ID2, RPS3, ZWINT, SRP54, DDOST, MRPL41,
BUD23, NOL6, TRIM43, XRCC3, SNRNP70, PDE4DIP, WDR75, PFDN6, MLKL, POLR2I, SNU13, SNRNP40, RBBP6, IK, GPR161, ATR, YJU2B, SACK1A, RNASEK, MCMBP, COG4, VMA12, POLR2C, PDP2, PTPN11,
NAA15, GNB1L, ZNHIT6, AP2S1, BRAF, EIF3D, NPIPB3, RAD51, CENPA, TRAPPC1, TARS1, DDX41, SNW1, CWC15, SNRPD2, PNO1, DDX23, THAP11, RPL37, EIF2S2, B4GALT7, PNPT1, TEFM, ERH, LARS2,
PHB1, PAXBP1, HYCC2, TBCB, PRELID1, TOP3A, ZNG1E, SDE2, GTF3C6, TOMM22, PFAS, PPAT, HSPA9, TLN1, IPO7, KIF11, AGAP4, ATP5F1A, EFNA5, RPUSD4, DHX38, STRIP1, C5orf34, BRK1, SKA2,
ISCA2, NBPF9, SF3B4, EIF3E, TMEM278, PRR20D, NES, DDB1, USP17L28, NOP10, HEATR1, NOL9, DHX36, DDX27, RPS2, POLR2K, NAA50, EIF3CL, STIP1, RPS12, PHLDB2, WFDC6, NSMCE1, RRP15, DNM2,
FRG2B, RRS1, RMP24, HSD17B10, IARS1, SLC25A22, BOLA3, CTR9, F9, SUGP1, CPSF6, XRN1, RNPC3, ESPL1, CT47A10, SMC6, MYBL2, MFAP1, HCFC1, SRP14, COPS8, RPTOR, CDH1, XPO1, ANAPC1,
PHF8, TCTA, GEMIN4, EIF1AX, HJURP, RPS27, PSMD12, POLD1, GOLGA8K, SNAPC4, GTF2B, USP17L5, AFG3L2, CINP, CENPH, ATXN2L, EMC6, VPS41, FOXD4L1, FBXW11, USP17L25, ATP2A2, CFAP298, ATP5PF, ZNF581,
MAGEA12, PSMB1, MEN1, NOC4L, PMF1, RRP7A, METTL2B, SDF2, NOB1, MED6, ST20-MTHFS, TECPR1, FAM3A, ERLN, SUPT5H, MCM6, PPP1R35, NOC2L, EIF1AD, ITGAV, ENPP1, SCGB1C1, IRS2, CEND1, CNBD1,
ATG12, HLA-DOA, NUP37, TBCA, QRSL1, FNDC10, GPAA1, ANKRD17, CALCOCO2, NMB, BNIP1, TM2D1, OR4F3, NARS1, SNRPC, EOMES, RPS21, VBP1, NUP58, RPAP2, ARCN1, PAPOLA, H3-3A, YTHDC1, BECN1,
EXT1, MRPS10, ZNF479, TRAM2, AGR2, RPS27A, FZR1, APOO, METAP2, SON, SLCO3A1, GBF1, SLX1B, COPB1, RPAP1, GGTLC2, RPL5, PAK1IP1, SCO1, TAS2R8, JADE2, MRFAP1, CENPI, AMER1, ZNF512B,
PET117, WASF2, YJU2, ASPM, NXPE3, RBM7, CD24, INO80, UPF1, CDK12, OR2T27, RAD51C, SMC1A, ATP6V1D, CD8B, LSM4, ZBTB7A, NR2C2AP, SYMPK, RIOK2, RTF1, CGB1, TTC7A, SPINT2, PGAM1,
PIK3C3, C2orf68, MLST8, YWHAE, TRNAU1AP, FKBP10, ATG10, NELFB, SKA3, GMPS, DCAF7, PAGR1, NUDCD1, ANAPC10, TEX46, PDE6G, INPP5D, RAB6D, CHD4, USP17L18, METTL16, DDX11, SELENOF, FLOT2, RUVBL2,
ZCWPW2, MBOAT2, EXOC5, TACC3, PLA2G10, KRR1, PRMT7, CBLN4, PEX11G, NACA, HES3, NAA35, SMARCA5, CCT5, DMAP1, USP17L27, NCAPD3, ATIC, KLHL17, RAC1, MAD2L2, ARFIP1, COA5, PIERCE2, PABPC1L2A,
GPATCH1, CRLF1, INPP1, ARHGAP12, PPP1R14A, GHRL, RC3H1, LRRN1, LRRC8C, ARIH2, DZIP1, IKZF2, BRD10, FLG2, OR51G2, MEMO1, ARAP3, PLCZ1, CHST15, LY6H, CA10, NUDT5, SFT2D3, CCL4L2, MANEAL,
PNLIPRP3, ASCC1, ZC3H6, SMCO3, CRLF3, AMOTL2, VEGFD, SNX22, SLC18B1, FKBP1A, TASOR, MARCHF9, CYP46A1, AQP2, RAB28, OS9, MAPK11, SELENOW, RNF7, CD300E, UBTFL1, ARHGAP1, AMMECR1, TGM1, CTSH,
SLC35D2, DLGAP2, GCC1, RIMOC1, LINC01619, CSK, SDHAF2, ZNF475, SERPINB13, PRSS35, CSN2, NPFF, KRT1, YTHDF3, BCL9L, CACNB4, HSFY1, VNN3P, SMPX, CPNE5, BBOF1, ZNF792, PHF21A, PPP6R3, CNR1,
DERA, CCL27, ATP2B1, CENPP, RBP5, CSNK1G2, PIK3R1, TMTC3, SPEG, FBXO44, PBOV1, S100A7P3, CSDE1, ABHD16B, PARPBP, NF2, CTSA, TCF12, SLC27A2, L3MBTL3, EIF4A1, BTNL10P, CDV3, SMARCA4, SLC29A3,
FAM228B, DUSP6, KEAP1, PTEN, AK2

Screen: Increased/decreased resistance to drug in HT-29, Remdesivir 1.67 µM
A CRISPR screen was carried out to identify affected genes in the remdesivir treated cells. The top gene hits with an FDR < 0.01 are noted. Negative beta scores indicate depleted genes and positive beta scores indicate enriched genes.
Cells: HT-29 (Colonic Adenocarcinoma Cell Line)
Setup: Drug Exposure, 14 Days, Remdesivir 1.67 µM
Phenotype: response to chemicals
